Organism: Homo sapiens
Source: Enrichr library LINCS L1000 Chem Pert
Set type: genes differentially expressed after treatment with a drug or compound
Resource: https://clue.io/

Up-regulated or higher (68):
- ABCF2 (ATP binding cassette subfamily F member 2)
- ALDH9A1 (aldehyde dehydrogenase 9 family member A1)
- ALDOA (aldolase, fructose-bisphosphate A)
- ANK1 (ankyrin 1)
- ARHGAP33 (Rho GTPase activating protein 33)
- ARID4B (AT-rich interaction domain 4B)
- ASAP2 (ArfGAP with SH3 domain, ankyrin repeat and PH domain 2)
- BEX4 (brain expressed X-linked 4)
- BRD3OS (BRD3 opposite strand)
- CCHCR1 (coiled-coil alpha-helical rod protein 1)
- CCNC (cyclin C)
- CHML (CHM like Rab escort protein)
- CLEC1B (C-type lectin domain family 1 member B)
- CLIP1 (CAP-Gly domain containing linker protein 1)
- CPNE6 (copine 6)
- CPOX (coproporphyrinogen oxidase)
- DNM1L (dynamin 1L)
- DNMT1 (DNA methyltransferase 1)
- DPF2 (double PHD fingers 2)
- DUSP6 (dual specificity phosphatase 6)
- EIF5A (eukaryotic translation initiation factor 5A)
- HBB (hemoglobin subunit beta)
- HSPA1L (heat shock protein family A (Hsp70) member 1 like)
- HSPG2 (heparan sulfate proteoglycan 2)
- HTT (huntingtin)
- HYAL4 (hyaluronidase 4)
- IFNGR1 (interferon gamma receptor 1)
- IGF1R (insulin like growth factor 1 receptor)
- IGHMBP2 (immunoglobulin mu DNA binding protein 2)
- IL16 (interleukin 16)
- IL22RA1 (interleukin 22 receptor subunit alpha 1)
- IL27RA (interleukin 27 receptor subunit alpha)
- INHBE (inhibin subunit beta E)
- INSL3 (insulin like 3)
- INTS9 (integrator complex subunit 9)
- KBTBD2 (kelch repeat and BTB domain containing 2)
- KCNJ12 (potassium inwardly rectifying channel subfamily J member 12)
- LRPAP1 (LDL receptor related protein associated protein 1)
- MLX (MAX dimerization protein MLX)
- NMT1 (N-myristoyltransferase 1)
- NOS2 (nitric oxide synthase 2)
- NOTCH2 (notch receptor 2)
- NPR2 (natriuretic peptide receptor 2)
- NPR3 (natriuretic peptide receptor 3)
- NRIP3 (nuclear receptor interacting protein 3)
- OGT (O-linked N-acetylglucosamine (GlcNAc) transferase)
- OLFML2B (olfactomedin like 2B)
- PHC1 (polyhomeotic homolog 1)
- PMS2P5 (PMS1 homolog 2, mismatch repair system component pseudogene 5)
- PPFIBP2 (PPFIB scaffold protein 2)
- PPIA (peptidylprolyl isomerase A)
- PREPL (prolyl endopeptidase like)
- RBKS (ribokinase)
- REX1BD (required for excision 1-B domain containing)
- SFRP1 (secreted frizzled related protein 1)
- SLC19A4P (solute carrier family 19 member 4, pseudogene)
- SLC25A46 (solute carrier family 25 member 46)
- TBX2 (T-box transcription factor 2)
- TICAM1 (TIR domain containing adaptor molecule 1)
- TNFRSF11B (TNF receptor superfamily member 11b)
- UBR7 (ubiquitin protein ligase E3 component n-recognin 7)
- WASHC3 (WASH complex subunit 3)
- ZNF783 (zinc finger protein 783)
- ZNF787 (zinc finger protein 787)
- ZNF79 (zinc finger protein 79)
- ZNHIT2 (zinc finger HIT-type containing 2)
- ZNHIT3 (zinc finger HIT-type containing 3)
- ZNHIT6 (zinc finger HIT-type containing 6)

Down-regulated or lower (79):
ABHD2, ACVR2B, ACVRL1, ADCK2, ADD3, AGL, AK2, AMZ2, ANXA11, AP3S2, APOC4, ARHGAP22, ATAT1, ATG12, ATP2A3, ATP9A, B3GALT2, BLNK, BLOC1S1, BMP2K, BRCA2, CACNA1I, CAPRIN1, CCDC85B, CDKN2D,
CEP85, CHD3, COL8A1, CRYZ, CUL4B, DEPDC5, DHRS12, DHRS2, DKC1, DPM3, DRD1, DSCR4, DTNB, EEF1D, EML3, EPHA3, FAM149B1, FOXG1, FPGS, FUBP1, GABRR2, GDI2, GID8, GNAI3, H2BC4,
H3C11, HEG1, HESX1, HIC2, HNRNPH2, HNRNPH3, ICAM1, ITGB4, ITM2B, KAT2B, KDSR, KLK13, MYDGF, NALF2, NRG1, NTRK2, PLS3, PLXDC1, PLXNA1, PRB1, PSMC6, RFX5, RNMT, SIKE1, SLC22A1,
SSTR3, SYNE2, TSPAN4, UTP25

Set: CPC006 SW480 6H-8-cpt-2-me-camp-10.0
